Set: GSE47504 IKK2-CApdx-1 Mm Chip Islets
Species: Homo sapiens
Database: Enrichr library Diabetes Perturbations GEO 2022
Study: GSE47504
Set type: genes differentially expressed in disease samples or models against controls
Resource: https://appyters.maayanlab.cloud/#/Gene_Expression_T2D_Signatures

Up-regulated or higher (213):
SPOCK2, CDHR1, OCIAD2, GJD2, COX6A2, ATP2A3, SLC35B4, ABAT, ANGPTL7, SLC22A23, ITPKB, FAM171B, GAS2, CNTNAP2, RASGRF1, SLC30A8, FKBP1B, PRKCA, ASB11, ARHGEF17, PDE5A, NT5DC2, KRT7, PDX1, GNG4,
SDK2, CABP7, CIB3, SLITRK6, SST, ATP2A2, RNF186, UNC80, DENND4C, SLC2A5, SYT13, LGI1, ENTPD3, ADGRL3, LRRN1, NELL1, SLC24A2, HMGN3, SLC38A4, ESM1, IFT81, TH, GLP1R, CERKL, DNAJC24,
ZDHHC22, CCND2, SYT14, MAFA, INSRR, NRXN1, AUTS2, PAPPA2, AQP11, FAM135B, RIMS3, NNAT, BEX4, PAPSS2, ERICH3, SPOCK1, RPS6KA2, USP51, RIMBP2, PRKAR1B, VSNL1, GAD1, ST8SIA1, FHDC1, DPP6,
SLC9A7, UPB1, CADPS, PPP1R1A, SV2A, STXBP1, RAB37, ARHGAP36, PRSS53, MAST1, MBOAT2, ELOVL4, CNTN1, GRIN1, PCDH15, KLHL32, GIPR, KY, NOL4, TSHZ1, PRUNE2, GPRASP2, GALNT14, FGGY, SYTL4,
PRLR, ST8SIA5, OLFM4, DPP10, EML5, INPP4A, TMEM229B, STXBP5L, PREPL, FMN2, TSPAN5, SLC37A4, BAIAP3, ICA1L, DDC, ERICH6, SLC6A19, PPIL6, TRPM5, RBP4, KIF1A, TMEM163, CDH8, SLC7A14, DEFB1,
P2RY1, FFAR3, UCN3, DGKE, AGBL4, USH2A, TMOD1, FFAR1, KCNG3, NECAB2, CDH2, DGKG, HEPACAM2, SLC7A2, KCNF1, KCNH5, TMEM59L, CORO2B, ABCC8, GCGR, SGPP2, SCNN1B, NEUROD1, VSTM2L, DACH1,
MNS1, CACNA1D, SLC2A13, BHLHE41, PCLO, CNTFR, ROBO1, SPHKAP, B3GALT5, MAOB, HDAC6, FAM184A, GALR1, OGDHL, ZDHHC2, NKX6-1, TMEM215, NPAS4, CHIC1, PCP4, RAB27A, G6PC2, MCOLN3, MLXIPL, ROBO2,
GALNT18, GNAO1, HSPA12A, PCSK1, EYA1, FBXL16, RAB3B, HMGCLL1, SPC25, SATB1, SEZ6L, PGAP1, CAMK2N1, SLC4A7, KCNMB2, RHOBTB1, SLC2A2, NUP93, MLPH, CRY2, CPEB1, RET, PFKFB2, FRZB, RCAN3,
EXPH5, DLGAP1, COL6A6, PRKCB, FAM151A, NDST4, TNR, IL1R1, PEG3, TTC28, PHACTR1, GPR158, DCAF12L1

Down-regulated or lower (169):
ADAM8, ADCK1, ADGRG5, ADHFE1, B4GALNT1, BIN2, BTLA, CCL17, CCL19, CCL22, CCL5, CCNA2, CCR2, CCR5, CCR7, CD3E, CD3G, CD40, CD44, CD52, CD69, CD72, CD74, CD80, CH25H,
CIITA, CLDN1, CLEC7A, CLEC9A, CORO1A, CPB2, CRP, CSF2RB, CTSE, CTSS, CXCL10, CXCL16, CXCL9, CYTIP, DCSTAMP, DHX58, DMRTA1, DNA2, DNASE1L3, DOCK10, DOCK2, EHHADH, ERBB2, F2RL2, FLT3,
FSCN1, FUT1, GBP4, GBP5, GLIPR1, GPR132, GPR141, GPR171, GPR33, GRAP2, HAVCR2, HCK, HVCN1, ICAM1, ICOS, ID2, IFI27, IFI30, IFI44, IFIT1, IL10RA, IL12B, IL1A, IL1B, IL1R2,
IL1RN, IL2RA, IL2RG, IL7R, IRF4, IRF5, IRF7, IRF8, ITGA2, ITGA4, ITGAE, ITGAL, ITGAX, ITIH4, KCNMB1, KMO, KYNU, LCN2, LCP1, LGALS9, LPCAT2, LRG1, LSP1, LY86, MADCAM1,
MAP4K1, MKI67, MMP12, MMP25, MMRN1, MPEG1, MS4A1, MYO1G, NAAA, NAPSA, NCF4, NCKAP1L, NEURL3, NFKBIE, NGF, NLRC5, NOS2, NOTCH4, NOX1, NR4A3, OSM, P2RY10, PARVG, PDYN, PFKFB3,
PILRA, PLBD1, PLCB2, PRKCD, PTPN22, PTPRC, PYHIN1, RAC2, RASGRP1, REG3A, REG3G, RGS1, RNASE6, RNF125, RTP4, RUNX3, SAMSN1, SCIMP, SDR9C7, SELPLG, SERPINA6, SERPINA7, SERPINB9, SH3BGRL3, SLA,
SLAMF6, SLAMF7, SLAMF8, SLC5A10, SLC7A11, SPP1, STAP2, STAT1, STAT4, STRIP2, STX11, TAP1, TESPA1, TIGIT, TNIP3, TRAF1, VCAM1, WDFY4, XCR1
